Organism: Homo sapiens
Source: Enrichr library Sciplex Drug Perturbation Signatures 2025
Set type: genes differentially expressed after treatment with a drug or compound
Resource: https://jaspar.elixir.no/

Up-regulated or higher (499):
CRYBG1, MPP2, MUSK, SPTBN1, ADGRV1, SLC1A5, CAPNS1, IRS1, MBOAT2, EXOC6B, ORAI2, PMP22, AREG, EP400, SLC44A2, NAA40, NCOA3, NR4A1, UBTD1, BCORL1, CTNND2, APOLD1, SLC25A25, HILPDA, PRXL2A,
ARHGAP12, NAV1, NOS1AP, SNX29, VMP1, USP53, TANC2, ATP6V0D1, ULK4, RNF24, SGPP1, ZFHX2, CTBP2, DHX40, LGALS3BP, ADGRL1, RPL18, TNS3, DEGS1, NT5C2, LRRC8B, ZNF804B, CNNM4, COBLL1, PLD3,
INTS13, ATP1A4, ZHX2, GPR157, ARMH1, ZNF704, WWC3, OCIAD1, ZNF367, ZNF217, PALLD, STARD13, ACSF2, TMEM64, SCPEP1, NME7, DENND2C, TPM4, GREB1, TMEM150C, SCGB1D1, UBR1, ABL2, GRHL2, BAG3,
COL5A1, TMEM45B, SLC9A1, CEP112, ATXN1, MYO6, PLEKHA8, PPP1R13L, MPZL1, PCDH7, SERINC5, MYH9, ARPP19, CEP57, CDK11B, BBS4, WWOX, KYNU, DYNC2H1, PRKD2, KRT8, TAF1B, TTBK2, DNAJB1, ELP3,
FLNA, KLHDC10, KLF3, CHURC1, RAB11FIP1, CLEC3A, GPRC5A, OSBPL2, SLC38A1, HIPK2, XKR6, TRAFD1, SCMH1, NT5E, AQP3, ABAT, IGFBP2, ARFGEF3, MAP1B, LGALS3, ARPC1B, COL4A5, ZBTB46, NBPF19, PIK3CB,
BASP1, SCD, ISG15, CNIH4, ACOT7, NVL, RBM47, RBPMS, EEF1A2, RAB7A, ARID5B, UBXN2A, CD47, ACSS3, SKP1, CLDN4, SPART, BCAS4, ASS1, CLSTN2, KIAA1217, DFFA, NCEH1, CNN2, ARF4,
RHPN2, PACS1, BAIAP2L1, CSRP1, LAPTM4A, TMEM178B, IER2, EEIG2, RIPOR3, ZKSCAN1, KIF5C, CLIP1, SYNJ2BP, FOXN3, H3-3B, ZNRF1, CARMIL1, GNAI2, FUBP3, GSE1, STAMBP, SLC39A11, MEGF9, KRT10, MYL12A,
PTGR1, RPL28, TECPR1, TEX14, KRT13, EGLN3, KRT19, PRKG1, STAT1, RHOC, RCAN3, LURAP1L, SECISBP2L, STK39, PTMS, SMARCD3, RBMS2, GDF15, B4GALT1, CUTA, MAPK6, CITED4, TIMP2, DHRS2, MLLT3,
RNF223, EDN1, HLA-B, SPTSSB, CDYL, ZMYND8, THBS1, ROBO1, WRNIP1, UBL4A, APMAP, L1CAM, PBX1, CASKIN2, BATF, IFI6, BBX, SHROOM3, BST2, TPD52, TACSTD2, TRIM2, DKK1, CSTB, NSD3,
TUFM, GRB14, GRINA, PCDH1, LOC102724023, APBB2, CRABP2, NAPG, MBD5, JAZF1, ABLIM1, MMAB, FXYD3, NECAB1, TXNRD1, MARCHF9, TUBA1A, PPM1E, MPRIP, IKZF2, MVP, EFNA5, CACNB4, NQO1, CTSD,
SCD5, AMIGO2, MYO1B, AFF1, TTC28, TUBD1, STOM, TOM1L2, STAT6, A4GALT, CD81, SOX4, DSCAM, RMND5B, SFTPA2, HACD3, MAPK10, TPM3, PTPN13, IFI27, TNRC6A, NIBAN2, JUP, KDM3A, VAV3,
CRIM1, UVRAG, OTUD7B, VAMP8, UBA1, TEAD1, UBE2H, CLU, TXNIP, SCARB2, CMC2, RIMS2, AUTS2, SLC2A14, BABAM2, KMT2C, SEPHS2, KLHL8, KIAA0513, PTPN12, CHST11, DPEP2, CSTPP1, CKAP4, PRSS23,
CAB39, DTNA, KCNK6, HMCN1, ACTN4, TMSB10, KRT18, HSH2D, OSBPL10, ADAM22, PAFAH1B3, LAMA4, LMTK2, PCK2, CLIP2, RPL38, ENO1, RUNX1, GGCX, MAST4, PPM1K, CPNE4, DCLK1, KIF3B, COPA,
NCAM2, MYH14, CERS4, GTF2IRD1, SLC25A36, S100A10, CDH15, SLMAP, EGR1, NFIA, BRWD3, CD24, HNRNPD, KRT80, RNF114, SUSD4, SGCG, KAZN, TSPAN14, KYAT1, ZNF706, PITPNA, PPM1L, INSIG1, GMNN,
TGFB2, STC2, PCED1B, ERC2, RALGPS2, S100A6, TNNT1, PTOV1, PCF11, DDX42, SLC4A7, TTC39A, ITGA3, GSN, LMTK3, SAMD12, TRERF1, RERE, ACTG1, JUN, ARPC2, THRB, CLMN, ZDHHC7, PIP5K1A,
ANK3, LGALS1, EPB41L5, GIPC1, PLIN3, AFF4, MGLL, TIMP3, HIP1, KLHL5, RARS1, HYCC2, HSBP1, PTPRK, TNFRSF11B, PRDX1, IQCN, RAP1GAP2, B3GNT3, SGSM1, ERRFI1, DBN1, ZNFX1, TAOK3, FHIT,
FOXP1, PPM1G, SQSTM1, PHLDB2, RORA, ERBB4, MYL12B, CDC50A, ATRNL1, GDPD1, RALGAPA2, SAMD4A, ZNF516, FUT8, PCMT1, COL18A1, ADGRG6, NHERF1, AHCYL1, GPR173, METAP2, VDAC1, CATSPERG, SEMA3B, BTRC,
NMNAT2, NOVA1, PHF21A, BICD1, NEDD9, ELOVL6, TRAK1, C5AR2, S100A14, UBE2E2, BMERB1, TRIT1, DAAM1, ZBTB10, KDM5B, PAWR, TACC2, SWAP70, SP100, PAPSS2, PNKD, UBL3, IGF1R, IER3, EPB41L1,
HS6ST3, SNX27, MT2A, TBC1D9, DAD1, TPM1, BCAS3, POTEF, SLC25A12, TENM3, MARCHF10, FMNL3, CD276, SLC2A6, ABCA12, ELF3, JPT1, MTF2, TSC22D2, SAMD9, PGM2L1, ATP2C2, PTPRF, HIF1A, BCL11B,
ZNF397, RAB29, ADAMTS17, MORC4, ITPKC, PLS1, EXTL3, FN1, RND3, GLRA3, ZFP36L1, OPHN1, CNST, DST, BCOR, CCDC125, FBXO46, COL4A6, MYADM, SLC6A14, ZFP36L2, DARS2, ATP2B4, CAMK1D

Down-regulated or lower (498):
ABHD2, ABL1, ACBD6, ADAMTS19, ADARB1, ADCY1, ADNP, AGAP1, AGO3, AHCYL2, AK1, AKAP13, AKAP9, ALCAM, ANAPC5, ANKRD11, ANKRD17, ANP32B, APPBP2, APRT, ARB2A, ARFGEF2, ARHGAP24, ARHGAP35, ARID1B,
ARL15, ARMH3, ASAP1, ASH1L, ATAD2, ATAD2B, ATOSA, ATP9A, ATRX, ATXN7L1, AVL9, BAZ1A, BCAS2, BCLAF1, BIRC6, BMPR1A, BMPR2, BPTF, BRIP1, BTBD7, CADM1, CALR, CAMKMT, CAMSAP2, CANX,
CBX5, CCAR1, CCDC170, CCND1, CCNI, CCSER1, CD63, CDC73, CDCA4, CDK13, CDK19, CDK5RAP2, CELF1, CELSR1, CELSR2, CENPF, CENPP, CEP350, CERS2, CHD1, CHD6, CKAP5, CLSTN1, CLTA, CNKSR3,
COMMD10, COP1, COX6C, COX8A, CPA6, CREBBP, CSDE1, CSE1L, CSNK1A1, CTCF, CTNNB1, CUX1, CXXC5, DCAF10, DCDC2, DDX17, DDX6, DENND1A, DHX9, DIAPH2, DIDO1, DLG1, DNAJB14, DNAJB6, DNAJC5,
DNASE2, DNM2, DOCK1, DSPP, DTNB, DYNC1H1, ECE1, EEF1B2, EEF2, EHMT1, EIF1, EIF3B, EIF4G3, EIF5AL1, ELAPOR1, ELOF1, ELP2, EMP2, ENOSF1, ENSA, ENTREP1, EPC1, EPC2, EPHA4, ERBB3,
ESR1, EVL, EXOC4, EYA2, FAF2, FANCA, FANCI, FBXL17, FBXL20, FBXO11, FBXO34, FLNB, FMN1, FNBP1, FNBP4, FRMD5, FUS, FZR1, GAN, GAPDH, GATA3, GDI2, GFRA1, GIGYF2, GLE1,
GLG1, GNAS, GOLGA4, GOLGB1, GPBP1, GPHN, GPR107, GREB1L, GTF2I, H1-10, HACD2, HCFC1, HDGF, HDLBP, HEATR6, HECTD1, HECTD4, HIVEP3, HNRNPA1, HNRNPAB, HNRNPC, HNRNPR, HNRNPU, HS3ST3A1, HSP90AA1,
HSP90AB1, HSP90B1, HSPA8, HSPB1, ICA1, IGFBP5, IGSF1, IMMP2L, INO80, INPP4B, INTS2, IQGAP1, IRAK1, IREB2, JMJD1C, KANSL1, KARS1, KAT6B, KDM2A, KIAA0319L, KPNA6, KPNB1, LARGE1, LARP1, LARP1B,
LCOR, LDLRAD4, LLGL2, LMBR1, LOC112694756, LPCAT1, LRCH3, LRIF1, LRMDA, LRP10, LTBP1, MACF1, MACROD2, MAGI3, MALRD1, MAN1A2, MAP4K3, MARCHF6, MARK3, MAST2, MBTPS1, MCCC2, MCM4, MED13, MED13L,
MGP, MIB1, MIS18BP1, MKI67, MLLT10, MLPH, MROH1, MRPL13, MSI2, MTDH, MTHFD1, MTPN, MYO16, MYO5C, MYOF, MZT2A, NAP1L1, NCAPG2, NCOA2, NCOR1, NF1, NFAT5, NFATC2, NFATC2IP, NFATC3,
NFIB, NFX1, NHSL1, NIPBL, NOL10, NOP58, NPAS3, NPDC1, NPEPPS, NPNT, NR2F2, NRCAM, NRG3, NRIP1, NRP1, NSD1, NSD2, NSMCE2, NUCKS1, NUP160, NUP210, NXNL2, OGA, P4HB, PA2G4,
PABPC1, PAN3, PARD3, PARD6B, PATJ, PCNT, PCNX4, PDIA6, PDS5B, PEX14, PFN1, PGR, PHACTR2, PHC3, PHPT1, PITPNC1, PKM, PKN2, PLCB4, PLXDC2, PMEPA1, POGZ, POLA1, POLR2A, PPDPF,
PPM1D, PPP1R13B, PPP2R5C, PPP2R5E, PPP3CA, PPP6R3, PRKAR2A, PRLR, PRPF40A, PRR11, PRRC2B, PRRC2C, PSMA7, PSPC1, PTBP3, PTGES3, PTPN1, PTPN11, PTPRA, PTPRG, PUM1, PUM2, PUS7, QKI, R3HDM1,
R3HDM2, RAB11FIP3, RABEP1, RABGAP1, RAD23A, RAI1, RBFOX2, RBM14-RBM4, RBMX, RC3H1, REEP3, REPS1, REV3L, RGS6, RHOBTB3, RNASE3, RNF121, RPL13A, RPL15, RPL19, RPL3, RPL30, RPL32, RPL35, RPL36A,
RPL37, RPL37A, RPL7A, RPL8, RPLP0, RPLP1, RPRD2, RPS11, RPS12, RPS13, RPS14, RPS17, RPS19, RPS2, RPS21, RPS24, RPS27, RPS29, RPS3, RPS4X, RPS5, RPS6, RPS8, RPS9, RSL24D1,
RTF2, RTN3, RTN4, SBNO1, SCFD1, SCLT1, SCUBE2, SDK1, SEC61A1, SEMA3C, SENP6, SEPTIN6, SEPTIN9, SERF2, SERPINA2, SERPINA3, SETD2, SETD5, SETX, SF1, SF3B3, SFXN2, SH3BP5, SIN3A, SIPA1L1,
SKA2, SLC24A3, SLC39A6, SLC7A2, SLTM, SMARCA4, SMARCC1, SMC4, SMIM44, SNX6, SON, SOS1, SPATS2, SPIDR, SPPL2A, SPPL3, SPRED2, SQLE, SRGAP1, SRRM2, SRSF4, STAG2, STK24, STRN3, SUCLG2,
SULF2, SUMF1, SUPT16H, SVIL, SYCP2, SYNE2, SYTL2, TAF1, TAF15, TAOK1, TAPBP, TBC1D5, TCF25, TET2, TET3, TFF1, THSD4, TJP1, TLK1, TMBIM6, TMCC1, TMED10, TMEM164, TMEM165, TMEM245,
TMOD3, TMTC2, TMX1, TNPO1, TNRC18, TOP1, TRA2B, TRAPPC9, TRIM25, TRIM28, TRIM33, TRIO, TRIP11, TRPM7, TSG101, TTC3, TUBA1B, UBA2, UBAP2, UBC, UBE2K, UBE2R2, UBE3C, UBE4B, UBR5,
UBTF, UNK, USP34, VPS72, VTI1A, WAC, WAPL, WDFY3, XBP1, XPO1, XPR1, XRCC5, YWHAE, ZC3HAV1, ZDHHC20, ZFAND3, ZFHX3, ZFR, ZMYM2, ZMYM4, ZNF638, ZNF644, ZZZ3

Gene list: MCF7 ABEXINOSTAT 100NM 24H
